Silenced gene: KNL1
Species: Homo sapiens
Database: CM4AI KOLF21J CRISPRi Gene Perturbation Atlas, Harmonizome

Up-regulated genes (269):
A2ML1, ABHD13, ACOT2, ACRBP, ADAM9, ADD2, AMOT, ANKRA2, ANKRD16, ANKRD49, ANO3, ARF5, ARL16, ATN1, AUP1, B3GAT1, BAG5, BAIAP2L2, BNIP1, BRME1, BYSL, C5orf22, C8orf82, C8orf88, CA11,
CABYR, CAMK2D, CCDC107, CCDC77, CCN1, CCNE2, CD44, CD59, CDCP1, CDHR2, CEBPG, CENPC, CFAP418, CHMP3, CHRNA3, CLPTM1L, CLTB, CMKLR2, CMTM7, CMTR2, CPEB1, CPEB2, CREG2, CTIF, CWC25,
CYB561, CYLD, CYRIA, DCAF12L2, DCLK3, DCLRE1C, DCST1, DDR1, DEDD, DGKK, DNAAF6, EEF1AKMT4, EEF1G, EID2B, EIF5, ELL2, ELOVL4, ERI1, EVA1A, EXOC6, EXPH5, FAM131A, FAM76B, FASTK, FBF1,
FBLN5, FCHO1, FCHO2, FGD1, FKBP15, FSAF1, FUCA2, FXR1, GABPA, GALNT4, GAS1, GEMIN6, GFOD1, GLRB, GMPR2, GPR156, GPR180, GSDMB, GSTZ1, H2AC4, H2BC15, HASPIN, HGS, HMGCL, HSF2,
IER3, INSIG1, INSIG2, INTS6L, IP6K1, ITPRID2, KCNAB2, KCNG1, KCNV2, KIF14, KIF27, KLHL12, KLHL22, KLHL26, LAMTOR3, LDB3, LLPH, LOC124904942, LOC728743, LRP10, LRRC34, LUZP2, LZTR1, MBLAC2, MCEE,
MED23, MEF2C, MINPP1, MRPL58, NABP2, NAP1L3, NFATC2, NHEJ1, NICOL1, NKIRAS1, NKRF, NMBR, NOCT, NPC1, NPIPB15, NPTXR, NSUN3, NUP42, NYNRIN, ODR4, OSBPL2, OTOG, PABIR1, PARM1, PCDH15,
PCDHGA1, PDGFRB, PDIK1L, PEX13, PIK3CA, PLEKHA6, PLOD3, PMEL, POLE, POLG, POLR2L, POP7, POSTN, PPIL2, PPP1R3F, PPP3CC, PROB1, PTDSS2, PTPN21, RAB30, RAB9A, RABL3, RAD51, RALY, RFTN1,
RGS16, RGS7BP, RIGI, RIOK1, RNF215, RRP12, RRP8, RTN4IP1, RUNDC3B, RWDD2B, SARAF, SARDH, SCYL1, SEPSECS, SGTA, SHISAL1, SIM2, SLC10A3, SLC12A9, SLC17A9, SLC25A40, SLC27A5, SLC30A10, SLCO6A1, SNAPC5,
SNRNP35, SNX10, SNX30, SOCS5, SPATA21, SPDYA, SPNS2, SRRD, SRXN1, STAM2, STK11, STRN4, SULT1A1, SURF2, SYN1, SYNGR3, TBC1D30, TBC1D9B, TEFM, TEK, TERF2IP, TFEB, THAP1, THAP11, TIPIN,
TM6SF2, TMEM267, TMX2, TNFRSF10A, TPO, TRIM11, TRIM61, TRMT61B, TSGA10IP, TUBD1, TXNIP, TYK2, ULK1, UNC93B1, UPP2, UQCRB, URM1, USP20, USP38, VAMP1, VAMP7, VIPR2, VMA22, VPS26B, VPS50,
WFIKKN1, WNT2B, YJU2B, ZBTB46, ZNF169, ZNF175, ZNF20, ZNF233, ZNF282, ZNF341, ZNF345, ZNF367, ZNF528, ZNF613, ZNF681, ZNF682, ZNF689, ZNF836, ZSCAN26
